Gene list: GRIA1
Species: Homo sapiens
Database: Harmonizome dataset LINCS L1000 CMAP CRISPR Knockout Consensus Signatures
Description: glutamate receptor, ionotropic, AMPA 1. Glutamate receptors are the predominant excitatory neurotransmitter receptors in the mammalian brain and are activated in a variety of normal neurophysiologic processes. These receptors are heteromeric protein complexes with multiple subunits, each possessing transmembrane regions, and all arranged to form a ligand-gated ion channel. The classification of glutamate receptors is based on their activation by different pharmacologic agonists. This gene belongs to a family of alpha-amino-3-hydroxy-5-methyl-4-isoxazole propionate (AMPA) receptors. Alternatively spliced transcript variants encoding different isoforms have been found for this gene. [provided by RefSeq, Jul 2008] (NCBI Entrez Gene Database, 2890)
Link: https://ncbi.nlm.nih.gov/gene/2890
Set type: gene perturbation
Association: gene-gene associations by differential expression of gene A following perturbation of gene B
Measurement: gene expression by L1000 assay

Increased expression (250):
CA2, CD93, IFI27, EGR2, RGS5, VWF, FABP4, ANOS1, LGALS3BP, MAOB, A2M, MX1, RGCC, ISG15, TNS1, FCGBP, MTUS1, LSM5, IFI16, IFI44L, IFIT1, BST2, HSPB8, EEF1A2, LGALS13,
AKAP12, NES, SPATS2L, SPARCL1, COL15A1, SYNM, C1QA, CRABP2, MS4A4A, CD36, MYOF, TMEM176B, CX3CR1, IFI44, RTN2, ARID4A, CPE, CDH5, PROM1, MX2, PTHLH, AZGP1, AQP1, CX3CL1, OAS1,
HNMT, MMP1, OXTR, ABLIM1, C1QB, AGT, LAMA3, HOPX, MGLL, MGP, FLT1, ACTG2, RASSF2, NIBAN1, ADGRL2, RPS6KA2, GPR183, NID1, NACC2, POSTN, ENTPD1, TSPAN3, GALNT6, PAPSS2, MEN1,
OAS2, PCDH17, TNFSF10, MYO1C, XPO7, LAMP3, ADO, NDFIP1, LAMA4, SOX11, ALOX5AP, COL3A1, TUBB2A, CD53, GAB2, SLC22A4, AKR1B10, MTMR11, IRF9, VPS28, SELL, PNMA1, SHTN1, MYBPC1, SLC7A11,
NIT1, TLK2, OAS3, IMPA2, NEFH, CH25H, TMEM45A, CTSC, IGF1, DPYSL3, CADPS2, RBMS1, ITGB2, FHL1, HHEX, PLXDC1, TFAP2C, PMP22, GATM, ACTA2, DEFB1, BEX1, SASH1, TPM2, STOM,
LMO2, P2RX4, EGLN3, TENT5A, SOBP, GSTP1, PNMA2, COL1A1, COG7, INSR, MATN2, SMCO4, KLF4, CRYBG1, MAGED2, AHCYL1, EDN3, IGSF3, CANX, SERPINB4, TCTA, AHR, TFPI, APOLD1, SPARC,
MEIS1, TRIM22, FABP7, LY6D, IL13RA2, MEIS2, NR2F1, PRNP, PFKP, FXYD6, IRF7, MSN, TAF9B, TXLNA, PDZK1, DMD, ABCG2, F13A1, IL36G, AKR1C2, DCHS1, HBEGF, SRPX, SNX10, LAIR1,
EPB41L3, ADAMTS5, CFD, GAS1, RET, CD164, CNTN1, ZNF706, CCN2, LAMB3, FN1, FNBP1, NELL1, PBX1, PCSK5, IFIT3, DKK2, CLIP1, KRT18, TADA2A, CAV2, VPS72, OXA1L, CD99, IRAK1,
NCOA3, PTGER4, HERC5, SPRED2, DAPK1, SELENOP, THBD, CXCR4, SLC1A3, ENPP2, LAMA2, CXCL14, HEY1, RNF128, SAMD9, SPRY1, KYNU, MS4A6A, PROCR, RBPMS, DLG5, CASP10, GIMAP4, MACF1, PDZD2,
RNASET2, TIMP3, IFNGR1, MSMB, HLA-B, GOLM1, SOCS3, SYNPO, SELE, ANK2, RIN2, WWTR1, CCT5, RGS1, TGFB3, DCTN4, FLNA, CPVL, SETBP1, PPIC, CXCL2, PIK3C2B, TYMP, TBX3, RNASE6

Decreased expression (249):
CHAC1, CD9, MMP9, TIMM22, CD8A, MYBL1, CHI3L1, LTF, COMP, GALNT3, KLRK1, CST7, PENK, LEFTY1, QPCT, NRGN, ANO3, PCP4, GALNT1, LGR5, MS4A1, POU2AF1, CEMIP, DLX5, SLC26A2,
LRRC15, CYP1B1, ACAN, SCGB1D2, TCL1A, IDO1, TMEM158, GNLY, NVL, SOCS2, GZMB, CCL5, CEACAM8, CTBP2, PF4, DEFA4, IPO13, BPI, CLDN3, ACSM3, RRS1, CD320, ADD3, BPHL, CKS2,
DSP, CRISP3, CAMP, FCN1, DCT, PAX5, FKBP11, CXCL9, PID1, VPREB3, LDOC1, STAT4, TPSAB1, EIF4E2, CD19, COCH, JCHAIN, UCHL3, ELF3, ITPR3, NOX1, ABCC4, MICAL2, CD79A, PPBP,
HBD, TECR, CLC, P4HA1, EPCAM, IRF6, PTMS, TXNIP, FAM162A, DEGS1, ADK, GZMH, NFATC3, BTF3P11, PERP, CNIH4, ANKRD28, EML3, OLFM4, HTRA1, FST, PTK2B, MIOS, RPS5, EYA2,
AGR2, VTCN1, GZMK, PCCA, UAP1, MKNK2, ARPP21, BANK1, HSD17B12, HMGN4, ATP8A1, RLIG1, ACSL5, CTSW, ZBTB18, CLDN4, CYP4F3, CD38, CACNA1A, EHF, FABP1, LCK, GNAS, OVGP1, CA12,
CRYM, NEDD4, KYAT3, PPP3CA, SLC38A1, GZMA, HERPUD1, CDH1, FTH1, NPRL2, TMEM97, RNF6, FBXO3, RWDD1, E2F2, KLRD1, IL7R, SSX2IP, FAM3C, FAM171A1, TWF1, COX7A2L, IKBKE, ATP1B3, INHBA,
SLC1A1, NUDT1, VCAM1, SMURF2, PTTG1, GPR88, S100A9, KLRF1, BTG3, PDGFRA, HBQ1, NUDT9, PCDH9, ARHGAP22, KRTAP1-1, MZB1, CIAO3, DEPTOR, GSTO1, KLF5, ZMYM2, STEAP1, MAMLD1, KRT20, YKT6,
H2BC5, ZNF329, CYFIP2, PRELP, RNF5, GCAT, SLC27A2, LEMD3, RNF43, ICA1, PGLYRP1, ARG1, PPM1B, RALYL, CYP4F2, HLA-DOB, HP, OSBPL8, PCK1, DEF8, TRAPPC6A, CCDC92, LCN2, PTPRCAP, ATP8B1,
UGP2, SPIB, PIGZ, MMP12, OFD1, VAV3, ODC1, UPK1A, BASP1, SMAD7, S100A8, FOLR3, ALDH2, ZNF91, MAP7, CRIP2, AURKA, APIP, KRT19, RAB11FIP2, AP5M1, ERAP2, DPEP1, UGT2B17, NTS,
IGFBP1, CCNI, EXOSC4, PASK, NOTCH1, ITGBL1, TMEM14B, PRG2, LEF1, RPA3, PRKACB, ALAS2, SFN, LY6G6D, GSTZ1, CD59, CRLF1, AHSG, THY1, NT5E, DEFA5, SKIC2, S100A2, BAMBI
